Set: overexpression of Ell3 GSE63612 mcf7:503
Species: Homo sapiens
Database: Enrichr library MCF7 Perturbations from GEO
Study: GSE63612
Set type: genes differentially expressed in MCF7 cells after a perturbation
Resource: http://www.ncbi.nlm.nih.gov/geo/

Up-regulated or higher (279):
ADM, AGR2, AHSA1, AKR1C1, AKR1C2, AKR1C3, ALDOA, AMIGO2, ANP32B, APEX1, APRT, ASS1, ATF4, ATP1B1, ATP5MC2, ATP5ME, ATP5MF, ATP5MJ, ATP6V0C, BAG3, BCL2L12, BEX3, BLVRA, BMP7, BMPR1B,
BOD1, C12orf57, C19orf48P, CALCR, CALM1, CCDC47, CCNI, CCT6A, CD63, CEBPB, CEP15, CFL1, CHCHD2, CHMP4A, CHPT1, CMBL, COX6C, COX7B, COX7C, CRAT, CSTB, CTSD, CYB5A, CYC1, CYCS,
CYRIB, DAD1, DCUN1D5, DHCR7, DHTKD1, DHX15, DNAJC12, DYNLT3, EEF1A2, EEF1D, EEF1G, EIF1, EIF3E, EIF3H, EIF3K, EIF4H, ELOVL5, EMP2, ENY2, ERH, ESD, ETFB, EXOSC8, FAT1, FAU,
FBL, FBP1, FKBP3, FREM2, FTH1, FTL, G6PD, GAPDH, GLRX5, GON7, GPATCH2, GPI, GTF3A, H2AC20, H2AZ1, H2AZ2, HAUS4, HIGD2A, HMGB2, HMGN2, HNRNPA1, HNRNPAB, HSP90AA1, HSP90AB1, HSPA5,
HSPA8, IFI30, IL20, ILF2, IMPDH2, ISOC2, KCTD3, KIF20A, KITLG, LAPTM4B, LMAN2, LMBR1, LSM4, LSM6, MAGED1, MAL2, MCM7, MCRIP2, MDH2, ME1, MGP, MGST1, MIF, MIPEP, MIR21,
MNX1, MORF4L2, MRFAP1, MRPL13, MRPL28, MRPL9, MRPS18C, MRPS24, MRPS30, MRPS34, MTHFD1, MYC, MYL12A, NDUFA3, NDUFB10, NDUFB4, NDUFC1, NDUFV2, NEDD8, NFKBIA, NHERF1, NHP2, NOP53, NOP56, NPM1,
NQO1, NSA2, NUPR1, PABPN1, PAIP2, PAM, PCDH9, PFKP, PFN1, PGD, PGK1, PHB2, PKIB, PNP, POLD2, POLR2L, POMP, PPIA, PRDX3, PRELID1, PRMT1, PRMT5, PSMA2, PSMA3, PSMA6,
PSMB2, PSMB4, PSMB5, PSMC1, PSMC3, PSMD4, PSME1, PSME2, PSMG2, PTGES3, PTMA, PTOV1, PUF60, RABAC1, RACK1, RAD51C, RAN, RANBP1, RHEB, RPL10A, RPL13A, RPL17, RPL18A, RPL21, RPL22L1,
RPL23, RPL28, RPL29, RPL3, RPL34, RPL36A, RPL36AL, RPL41, RPL8, RPL9, RPLP0, RPS14, RPS2, RPS23, RPS27, RPS29, RPS3, RPS3A, RPS5, RPS6, RPS9, RTRAF, RWDD1, S100A14, S100A16,
SAP18, SCUBE2, SEC13, SEC61G, SEL1L3, SELENBP1, SERPINA3, SERPINA5, SET, SIAH2, SLC25A5, SLC25A6, SLC26A2, SLC27A2, SMYD2, SNRPB, SNRPC, SNRPD2, SQSTM1, STARD10, STC2, SUPT16H, SYNGR2, TAGLN2, TFF1,
TFF3, TIMP1, TKT, TM4SF1, TMED9, TMEM14A, TMEM205, TPBG, TPD52L1, TPT1, TRMT112, TSPAN4, TUBA1B, TUBG1, TUFM, TXNRD1, TYMS, U2AF1, UBC, UBE2M, UBE2S, UBE2T, VDAC1, VDAC2, VGF,
YBX1, ZG16B, ZHX2, ZNF440

Down-regulated or lower (321):
ACAT2 ACSL3 ACTB ACTG1 ACTR2 ACTR3 ADRM1 AGRN AIMP2 AMZ2 ANXA2 ANXA2P2 ANXA7 APLP2 APPBP2 ARL6IP1 ARPC2 ARPC3 ATIC ATP5F1E ATP5IF1 ATP5MC3 ATP5MK ATP5PB ATP6AP2
ATP6V0E1 ATP6V1E1 AURKA B2M BAMBI BASP1 BCAS2 BCAS3 BCAS4 BLVRB BOLA3 BTBD6 BZW1 C17orf58 C1QBP C2orf69 CA12 CALM2 CAP1 CAPZA1 CBX1 CCT4 CCT7 CD24 CDH1
CDKN1A CENPA CETN2 CHCHD1 CHLSN CLIC1 CLTC CLU COX5B COX6A1 COX6B1 COX7A2L COX8A CRNDE CSDE1 CSE1L CSTA CTSH CUTA CXCR4 DARS1 DBI DDIT4 DDX1 DDX5
DERL2 DGUOK DHRS2 DKK1 DNAAF5 DPM1 DPY30 DSP DSTN DYNC1I2 DYNLT1 EEF1B2 EID1 EIF3B ELOVL2 EPCAM ESYT1 ETFA FAM162A FAM50A FTSJ3 GABARAP GABARAPL2 GATA3 GHR
GNAI3 GNAS GNG5 GPD2 GPR160 GPSM2 GPX4 GSTM3 H2BC12 H2BC5 H3-3B H4C3 HACD3 HAT1 HDAC1 HMGCS1 HMGN1 HNRNPK HSBP1 HSP90B1 HSPA1A HSPB1 HSPD1 HSPE1 ID2
IER3 IGFBP2 INHBB ISOC1 JPT1 KDELR2 KPNB1 KRT18 KRT19 KRT8 KTN1 KYNU LAMP1 LAPTM4A LDOC1 LGALS1 LGALS3 LRPAP1 MALAT1 MDH1 MFSD1 MGST3 MMADHC MORF4L1 MPV17
MREG MRPL27 MRPL33 MRPS23 MT-CO3 MT2A MTHFD2 MYL12B MYL6 MYO1B MYOF MZT2B NACA NAGK NCKAP1 NCOA3 NDUFA2 NDUFB2 NDUFB3 NEU1 NFE2L2 NFKBIZ NOL7 NOP58 NQO2
NRAS NUCB2 NUCKS1 OAT ODC1 OST4 PABPC1 PAK2 PCLAF PDCD6 PDIA6 PEBP1 PFDN4 PLK2 PLOD2 PLP2 POLR2G PPIB PPP1CC PPP1R3C PPP1R7 PPP3CA PRDX1 PRDX6 PRKAR1A
PRR13 PSAP PSMA4 PSMA5 PSMA7 PSMB1 PSMB3 PSMB6 PSMC5 PSMD12 PSMD14 PSMD6 PSMG1 PTP4A2 QPRT RAB13 RAB1A RAB22A RAC1 RANBP9 RAP1A RBM3 RHOC RNASEK RNF114
RNF149 RNF181 RNFT1 ROMO1 RPL11 RPL12 RPL13 RPL22 RPL23A RPL24 RPL26 RPL30 RPL31 RPL37A RPL7 RPL7A RPLP1 RPLP2 RPS10 RPS11 RPS13 RPS15A RPS17 RPS18 RPS21
RPS24 RPS27A RPS27L RPS28 RPS6KB1 RPS7 RRM2 RSL24D1 RTL8C RTN4 S100A10 S100A8 S100A9 SARS1 SBDS SCCPDH SEC11A SEC61B SH3BGRL SH3BP5 SIKE1 SLC38A1 SLC5A6 SLC66A3 SMC4
SOD1 SPPL2A SRP14 SSB SSR4 STXBP3 SUCLG1 SULF2 SUMO1 SUPT4H1 SYTL2 TACSTD2 TAX1BP3 THOC7 TMED3 TMEM106C TMEM14B TMSB10 TMSB4X TNFRSF12A TOB1 TOP1 TOP2B TRIAP1 TRIM33
TUBA1A TUBB2A TUBD1 UBA52 UBB UBE2E3 UBL5 UBXN4 UNG UQCR10 UQCRHL VAMP8 VDAC3 WDR3 WDR77 XRCC5 XRCC6 YWHAQ ZFP36L2 ZMYND8 ZNF664
